LJP006 HS578T 24H-BMS-387032-3.33
Homo sapiens, Enrichr library LINCS L1000 Chem Pert

Set type: genes differentially expressed after treatment with a drug or compound
Resource: https://clue.io/

Up-regulated or higher (199):
PARP8 SERPING1 SLC27A2 CFD BTG2 RELN NR4A1 COL10A1 ASPN FCGR3B RPL31 COL4A5 PAX6 ERBB4 VNN1 SOD2 ZNF467 CAPN1 SH3BGRL ADI1 CCL20 FOSB STAP2 TSPAN13 SHANK2
CKB MANSC1 EGR1 DUSP4 ADH1B CPE GPNMB F2RL1 PRKAR2B PBLD KCNJ2 HLA-DPA1 CD84 ZNF331 CXCL10 PLLP CD9 SPINT1 IL1R1 RAPGEF5 S100A8 DENND1B IDO1 PCK1 CFB
GPX3 CDS1 FPR1 CILP CXADR FGL2 P2RY14 LYN RSAD2 FBLN1 CERS6 REG1A TYROBP ESRP2 TWIST1 H1-2 REL MFAP5 PGGHG CLIC2 FRY ENC1 PLA2G2A HPSE FABP1
TPSAB1 VAMP8 LTBP1 PLS1 MXRA7 CSF1R SERPINA1 IL7R BCL11A CD4 TSPAN1 ATP10B BLNK NCF2 HLF CD3D LCN2 MMP9 ALOX5 AMFR HCAR3 PLPPR4 SEPTIN6 S100A9 FYB1
COBLL1 CTBS GALNT6 PTGS1 AQP1 ITM2C H2BC8 CXCL14 KRAS NUP210 FABP6 CFI CLEC7A NR4A2 CTSZ COL11A1 ST6GALNAC5 NMU SFRP4 CADM1 SLC38A1 LAMP3 AOC1 PTPRC TFAP2B
ACKR3 EXPH5 VTCN1 GPM6A FCER1G TPSB2 PCLO REG1B GUCY1B1 IER3 FOLR1 XIST PDE9A IGFBP2 VAV3 CYCS ASS1 EPB41L4B CEACAM6 EIF5A TPD52 SELENOW MAOA FPR3 RBP1
IDS DSE SLC6A8 KIF5C RAB17 CREB1 ATF3 BID SERPINF1 PRKCI SPON1 CLEC10A CYP2J2 FMO2 GUCY1A1 CD8A IL18 RAB25 ZNF423 RABGAP1L F13A1 PLBD1 RARRES2 RBP4 EPHX1
TCTN1 SYNGR2 MAN1A1 FHL1 FGFR3 CAMP PTGDS C7 GNAI1 PCSK6 SCNN1A AOX1 WFDC2 IFITM1 IL1B CYP26A1 SPINT2 TSPAN7 ADIRF ALDH5A1 F11R FZD5 SELENOP EFHC2

Down-regulated or lower (80):
- TYMS (thymidylate synthetase)
- MLLT11 (MLLT11 transcription factor 7 cofactor)
- PTX3 (pentraxin 3)
- GLOD4 (glyoxalase domain containing 4)
- IMPDH2 (inosine monophosphate dehydrogenase 2)
- FOSL1 (FOS like 1, AP-1 transcription factor subunit)
- ADGRG2 (adhesion G protein-coupled receptor G2)
- CDC20 (cell division cycle 20)
- SERPINB2 (serpin family B member 2)
- KRT15 (keratin 15)
- TFF1 (trefoil factor 1)
- LPIN1 (lipin 1)
- GABRP (gamma-aminobutyric acid type A receptor subunit pi)
- NES (nestin)
- S100A7 (S100 calcium binding protein A7)
- EEF1D (eukaryotic translation elongation factor 1 delta)
- DNAJB1 (DnaJ heat shock protein family (Hsp40) member B1)
- POP4 (POP4 ribonuclease P/MRP subunit)
- UBE2C (ubiquitin conjugating enzyme E2 C)
- BNIP3 (BCL2 interacting protein 3)
- TXLNA (taxilin alpha)
- KIF20A (kinesin family member 20A)
- PEG10 (paternally expressed 10)
- HMOX1 (heme oxygenase 1)
- U2AF1 (U2 small nuclear RNA auxiliary factor 1)
- TRAM2 (translocation associated membrane protein 2)
- OLFML2A (olfactomedin like 2A)
- DDIT4 (DNA damage inducible transcript 4)
- XBP1 (X-box binding protein 1)
- CEBPB (CCAAT enhancer binding protein beta)
- KRT14 (keratin 14)
- RPS4Y1 (ribosomal protein S4 Y-linked 1)
- USP22 (ubiquitin specific peptidase 22)
- DDX3Y (DEAD-box helicase 3 Y-linked)
- TM4SF1 (transmembrane 4 L six family member 1)
- PBK (PDZ binding kinase)
- SNAP25 (synaptosome associated protein 25)
- JAK1 (Janus kinase 1)
- MYO10 (myosin X)
- FBL (fibrillarin rRNA 2'-O-methyltransferase)
- BAG3 (BAG cochaperone 3)
- MARCKSL1 (MARCKS like 1)
- TCN1 (transcobalamin 1)
- PSMG1 (proteasome assembly chaperone 1)
- MYBPC1 (myosin binding protein C1)
- HSPA8 (heat shock protein family A (Hsp70) member 8)
- UBR4 (ubiquitin protein ligase E3 component n-recognin 4)
- TRA2B (transformer 2 beta homolog)
- ATF5 (activating transcription factor 5)
- LDLR (low density lipoprotein receptor)
- TXNRD1 (thioredoxin reductase 1)
- ASCC3 (activating signal cointegrator 1 complex subunit 3)
- CSE1L (chromosome segregation 1 like)
- PLIN2 (perilipin 2)
- MIA (MIA SH3 domain containing)
- KEAP1 (kelch like ECH associated protein 1)
- RRM2 (ribonucleotide reductase regulatory subunit M2)
- PUF60 (poly(U) binding splicing factor 60)
- TRAPPC3 (trafficking protein particle complex subunit 3)
- CALML5 (calmodulin like 5)
- SMAD3 (SMAD family member 3)
- CLTC (clathrin heavy chain)
- HK1 (hexokinase 1)
- KRT7 (keratin 7)
- TIPARP (TCDD inducible poly(ADP-ribose) polymerase)
- PTTG1 (PTTG1 regulator of sister chromatid separation, securin)
- GSTM3 (glutathione S-transferase mu 3)
- SCAND1 (SCAN domain containing 1)
- INHBB (inhibin subunit beta B)
- PCNA (proliferating cell nuclear antigen)
- AKR1B10 (aldo-keto reductase family 1 member B10)
- GRB10 (growth factor receptor bound protein 10)
- KDM3A (lysine demethylase 3A)
- KRT6B (keratin 6B)
- MMP7 (matrix metallopeptidase 7)
- MKNK2 (MAPK interacting serine/threonine kinase 2)
- SMC4 (structural maintenance of chromosomes 4)
- RAE1 (ribonucleic acid export 1)
- BTG1 (BTG anti-proliferation factor 1)
- ARHGEF2 (Rho/Rac guanine nucleotide exchange factor 2)
